Organism: Homo sapiens
Source: Enrichr library LINCS L1000 Chem Pert
Set type: genes differentially expressed after treatment with a drug or compound
Resource: https://clue.io/

Up-regulated or higher (74):
- ADH1B (alcohol dehydrogenase 1B (class I), beta polypeptide)
- AGT (angiotensinogen)
- AKR1C1 (aldo-keto reductase family 1 member C1)
- AKR1C2 (aldo-keto reductase family 1 member C2)
- ALAD (aminolevulinate dehydratase)
- ALDH1A1 (aldehyde dehydrogenase 1 family member A1)
- ALDH3A1 (aldehyde dehydrogenase 3 family member A1)
- BASP1 (brain abundant membrane attached signal protein 1)
- CDKN2A (cyclin dependent kinase inhibitor 2A)
- CEBPA (CCAAT enhancer binding protein alpha)
- CLU (clusterin)
- CSF2RB (colony stimulating factor 2 receptor subunit beta)
- CST3 (cystatin C)
- CSTA (cystatin A)
- CTSG (cathepsin G)
- DCLK1 (doublecortin like kinase 1)
- DMD (dystrophin)
- DUSP4 (dual specificity phosphatase 4)
- ELP1 (elongator acetyltransferase complex subunit 1)
- ERBB2 (erb-b2 receptor tyrosine kinase 2)
- FADS1 (fatty acid desaturase 1)
- FOLR1 (folate receptor alpha)
- FOXC1 (forkhead box C1)
- FXYD3 (FXYD domain containing ion transport regulator 3)
- GATM (glycine amidinotransferase)
- GLUL (glutamate-ammonia ligase)
- GPER1 (G protein-coupled estrogen receptor 1)
- GRIA2 (glutamate ionotropic receptor AMPA type subunit 2)
- GSTA4 (glutathione S-transferase alpha 4)
- HBB (hemoglobin subunit beta)
- HMGCS1 (3-hydroxy-3-methylglutaryl-CoA synthase 1)
- HMGCS2 (3-hydroxy-3-methylglutaryl-CoA synthase 2)
- HMOX1 (heme oxygenase 1)
- ID2 (inhibitor of DNA binding 2)
- ID4 (inhibitor of DNA binding 4)
- IMPA2 (inositol monophosphatase 2)
- KANK1 (KN motif and ankyrin repeat domains 1)
- KLF4 (KLF transcription factor 4)
- KRT15 (keratin 15)
- KRT16 (keratin 16)
- KRT6A (keratin 6A)
- KRT6B (keratin 6B)
- LEPR (leptin receptor)
- LRRFIP2 (LRR binding FLII interacting protein 2)
- LTF (lactotransferrin)
- LY6D (lymphocyte antigen 6 family member D)
- LY75 (lymphocyte antigen 75)
- MEIS1 (Meis homeobox 1)
- MMP7 (matrix metallopeptidase 7)
- MPC2 (mitochondrial pyruvate carrier 2)
- NEFL (neurofilament light chain)
- NIPSNAP1 (nipsnap homolog 1)
- NRCAM (neuronal cell adhesion molecule)
- PDLIM1 (PDZ and LIM domain 1)
- PDZK1 (PDZ domain containing 1)
- PIK3R1 (phosphoinositide-3-kinase regulatory subunit 1)
- PPA2 (inorganic pyrophosphatase 2)
- RARRES1 (retinoic acid receptor responder 1)
- RGS4 (regulator of G protein signaling 4)
- S100P (S100 calcium binding protein P)
- SECISBP2L (SECIS binding protein 2 like)
- SERPINA3 (serpin family A member 3)
- SIDT2 (SID1 transmembrane family member 2)
- SNAP25 (synaptosome associated protein 25)
- SORBS3 (sorbin and SH3 domain containing 3)
- STIMATE (STIM activating enhancer)
- SYT1 (synaptotagmin 1)
- TCN1 (transcobalamin 1)
- TLE4 (TLE family member 4, transcriptional corepressor)
- TMEM97 (transmembrane protein 97)
- TMT1A (thiol methyltransferase 1A)
- TNFSF10 (TNF superfamily member 10)
- TPD52L1 (TPD52 like 1)
- UGT2B28 (UDP glucuronosyltransferase family 2 member B28)

Down-regulated or lower (45):
- CDV3 (CDV3 homolog)
- ICAM1 (intercellular adhesion molecule 1)
- KRT18 (keratin 18)
- EIF5 (eukaryotic translation initiation factor 5)
- MMP10 (matrix metallopeptidase 10)
- ITGB5 (integrin subunit beta 5)
- AREG (amphiregulin)
- CD9 (CD9 molecule)
- UPP1 (uridine phosphorylase 1)
- KRT8 (keratin 8)
- ARG2 (arginase 2)
- ERG (ETS transcription factor ERG)
- THBS2 (thrombospondin 2)
- CYP4B1 (cytochrome P450 family 4 subfamily B member 1)
- ETS2 (ETS proto-oncogene 2, transcription factor)
- ADAM9 (ADAM metallopeptidase domain 9)
- TMEM204 (transmembrane protein 204)
- PRKCH (protein kinase C eta)
- STEAP1 (STEAP family member 1)
- CXCR4 (C-X-C motif chemokine receptor 4)
- CYCS (cytochrome c, somatic)
- SERPINE1 (serpin family E member 1)
- RGCC (regulator of cell cycle)
- EPCAM (epithelial cell adhesion molecule)
- SLC38A2 (solute carrier family 38 member 2)
- F2RL1 (F2R like trypsin receptor 1)
- DNAJB6 (DnaJ heat shock protein family (Hsp40) member B6)
- XIST (X inactive specific transcript)
- SLCO4A1 (solute carrier organic anion transporter family member 4A1)
- ASPH (aspartate beta-hydroxylase)
- IGL (immunoglobulin lambda locus)
- GLIPR1 (GLI pathogenesis related 1)
- MAFF (MAF bZIP transcription factor F)
- SLC5A3 (solute carrier family 5 member 3)
- BTG3 (BTG anti-proliferation factor 3)
- CCN1 (cellular communication network factor 1)
- LRRFIP1 (LRR binding FLII interacting protein 1)
- SORL1 (sortilin related receptor 1)
- DUSP6 (dual specificity phosphatase 6)
- PHLDA1 (pleckstrin homology like domain family A member 1)
- CCL20 (C-C motif chemokine ligand 20)
- HSPA8 (heat shock protein family A (Hsp70) member 8)
- BPHL (biphenyl hydrolase like)
- IER3 (immediate early response 3)
- NPTX2 (neuronal pentraxin 2)

Set: LJP007 HEPG2 24H-PD-0325901-10
